Organism: Homo sapiens
Source: Harmonizome dataset NIBR DRUG-seq U2OS MoA Box Gene Expression Profiles
Set type: drug perturbation
Association: gene-drug perturbation associations by differential expression of gene following drug perturbation
Measurement: gene expression by RNA-seq

Increased expression (11):
RPL28, MYL2, GUK1, CALR, CRYAB, HDAC5, TIMP1, TNNI3, ATP6V0B, RPS19, SPCS1

Decreased expression (2):
- COTL1 (coactosin like F-actin binding protein 1)
- RHOA (ras homolog family member A)

Gene list: BA-46-RB17_10uM
Dose=10uM, GPR4 antagonist 1, GPR4 antagonist;G Protein-Coupled Receptor GPR4 Antagonists targeting GPR4, HRH3 (Novartis, 57970302)
Link: https://pubchem.ncbi.nlm.nih.gov/compound/57970302
